# Up-regulated Genes In Brain Stem From The 75 Wk MJD84.2 Mice GSE107958

Organism: Mus musculus
Source: Enrichr library HDSigDB Mouse 2021
Set type: gene signatures collected for Huntington's disease research
Resource: https://www.hdinhd.org/

Genes (22):
- Acot1 (acyl-CoA thioesterase 1)
- Ada (adenosine deaminase)
- Cacna2d4 (calcium channel, voltage-dependent, alpha 2/delta subunit 4)
- Chdh (choline dehydrogenase)
- Cnksr3 (Cnksr family member 3)
- Col9a2 (collagen, type IX, alpha 2)
- Col9a3 (collagen, type IX, alpha 3)
- Dct (dopachrome tautomerase)
- Galnt10 (polypeptide N-acetylgalactosaminyltransferase 10)
- Has2 (hyaluronan synthase 2)
- Il17b (interleukin 17B)
- Lad1 (ladinin)
- Lctl (lactase-like)
- Lgals2 (lectin, galactose-binding, soluble 2)
- Matn1 (matrilin 1, cartilage matrix protein)
- Polr2a (polymerase (RNA) II (DNA directed) polypeptide A)
- Prob1 (proline rich basic protein 1)
- Rag1 (recombination activating 1)
- Rnf43 (ring finger protein 43)
- Smoc1 (SPARC related modular calcium binding 1)
- Srpx (sushi-repeat-containing protein)
- Tmc3 (transmembrane channel-like gene family 3)

Study: GSE107958
